# BRD-K93788137_PF-431396_MDAMB231_3_h_1.11_um

Organism: Homo sapiens
Source: Harmonizome dataset LINCS L1000 CMAP Signatures of Differentially Expressed Genes for Small Molecules
Set type: small molecule perturbation
Association: gene-small molecule associations by differential expression of gene following small molecule perturbation
Measurement: gene expression by L1000 assay

Increased expression (23):
- CDH1 (cadherin 1)
- ANPEP (alanyl aminopeptidase, membrane)
- OSBPL8 (oxysterol binding protein like 8)
- LSM5 (LSM5 homolog, U6 small nuclear RNA and mRNA degradation associated)
- RGS5 (regulator of G protein signaling 5)
- DDIT4 (DNA damage inducible transcript 4)
- TSC22D3 (TSC22 domain family member 3)
- SLC47A1 (solute carrier family 47 member 1)
- PLEKHF2 (pleckstrin homology and FYVE domain containing 2)
- CXCL2 (C-X-C motif chemokine ligand 2)
- RGS10 (regulator of G protein signaling 10)
- TSPAN13 (tetraspanin 13)
- ESR1 (estrogen receptor 1)
- THBD (thrombomodulin)
- PVALB (parvalbumin)
- S100P (S100 calcium binding protein P)
- NRIP3 (nuclear receptor interacting protein 3)
- RUBCNL (rubicon like autophagy enhancer)
- LYN (LYN proto-oncogene, Src family tyrosine kinase)
- 1060P11.3
- FASTKD5 (FASTK mitochondrial RNA regulator 5)
- KMO (kynurenine 3-monooxygenase)
- TCL1A (TCL1 family AKT coactivator A)

Decreased expression (45):
- ATXN1 (ataxin 1)
- AUTS2 (activator of transcription and developmental regulator AUTS2)
- AZGP1 (alpha-2-glycoprotein 1, zinc-binding)
- C6orf62 (chromosome 6 open reading frame 62)
- CDC42EP3 (CDC42 effector protein 3)
- CELF2 (CUGBP Elav-like family member 2)
- CFH (complement factor H)
- CYBRD1 (cytochrome b reductase 1)
- DCN (decorin)
- DDX3Y (DEAD-box helicase 3 Y-linked)
- DEPP1 (DEPP autophagy regulator 1)
- DPYSL3 (dihydropyrimidinase like 3)
- DUSP6 (dual specificity phosphatase 6)
- EFEMP1 (EGF-like fibulin extracellular matrix protein 1)
- EIF1AY (eukaryotic translation initiation factor 1A Y-linked)
- EIF5 (eukaryotic translation initiation factor 5)
- FBN1 (fibrillin 1)
- FJX1 (four-jointed box kinase 1)
- FLNB (filamin B)
- GATA6 (GATA binding protein 6)
- GIMAP4 (GTPase, IMAP family member 4)
- HIVEP2 (HIVEP zinc finger 2)
- HMGA2 (high mobility group AT-hook 2)
- HOPX (HOP homeobox)
- KDM5D (lysine demethylase 5D)
- LMO4 (LIM domain only 4)
- MACF1 (microtubule actin crosslinking factor 1)
- MAST4 (microtubule associated serine/threonine kinase family member 4)
- MBNL2 (muscleblind like splicing regulator 2)
- MEF2C (myocyte enhancer factor 2C)
- MMD (monocyte to macrophage differentiation associated)
- MYC (MYC proto-oncogene, bHLH transcription factor)
- NBPF10 (NBPF member 10)
- NUP62 (nucleoporin 62)
- NXN (nucleoredoxin)
- PBX3 (PBX homeobox 3)
- PDGFRA (platelet derived growth factor receptor alpha)
- PRKACB (protein kinase cAMP-activated catalytic subunit beta)
- PRKCH (protein kinase C eta)
- S100A9 (S100 calcium binding protein A9)
- SAMD4A (sterile alpha motif domain containing 4A)
- SMAD3 (SMAD family member 3)
- SPON1 (spondin 1)
- SULF1 (sulfatase 1)
- TOX3 (TOX high mobility group box family member 3)
